Organism: Homo sapiens
Source: Enrichr library LINCS L1000 Chem Pert
Set type: genes differentially expressed after treatment with a drug or compound
Resource: https://clue.io/

Up-regulated or higher (18):
ARHGAP25 C1QB CYP2R1 GPRASP3 H2BC4 HLA-B HOMER2 HROB IDUA IL17RC IL21R IMPG1 IVD OXCT1 PLEKHM1 PTMA RPN1 SMNDC1

Down-regulated or lower (42):
- ACTB (actin beta)
- ADGRE3 (adhesion G protein-coupled receptor E3)
- AKR1C1 (aldo-keto reductase family 1 member C1)
- AMD1 (adenosylmethionine decarboxylase 1)
- ASS1 (argininosuccinate synthase 1)
- ATF4 (activating transcription factor 4)
- BNC2 (basonuclin zinc finger protein 2)
- C14orf93 (chromosome 14 open reading frame 93)
- CA4 (carbonic anhydrase 4)
- CASKIN2 (CASK interacting protein 2)
- CCL18 (C-C motif chemokine ligand 18)
- CEP97 (centrosomal protein 97)
- CES2 (carboxylesterase 2)
- CES3 (carboxylesterase 3)
- CLTC (clathrin heavy chain)
- CNOT4 (CCR4-NOT transcription complex subunit 4)
- DDX3X (DEAD-box helicase 3 X-linked)
- DECR1 (2,4-dienoyl-CoA reductase 1)
- DNMBP (dynamin binding protein)
- DUSP3 (dual specificity phosphatase 3)
- EIF4EBP1 (eukaryotic translation initiation factor 4E binding protein 1)
- EP300 (EP300 lysine acetyltransferase)
- ERBB2 (erb-b2 receptor tyrosine kinase 2)
- ERBIN (erbb2 interacting protein)
- FERMT2 (FERM domain containing kindlin 2)
- GAP43 (growth associated protein 43)
- HDAC6 (histone deacetylase 6)
- HFE (homeostatic iron regulator)
- IQGAP1 (IQ motif containing GTPase activating protein 1)
- LSR (lipolysis stimulated lipoprotein receptor)
- MAPKAPK2 (MAPK activated protein kinase 2)
- MYL9 (myosin light chain 9)
- NUS1P3 (NUS1 pseudogene 3)
- PHC1 (polyhomeotic homolog 1)
- PIP4K2B (phosphatidylinositol-5-phosphate 4-kinase type 2 beta)
- PRR5 (proline rich 5)
- RECK (reversion inducing cysteine rich protein with kazal motifs)
- RUVBL1 (RuvB like AAA ATPase 1)
- SNHG20 (small nucleolar RNA host gene 20)
- SYPL1 (synaptophysin like 1)
- TM9SF3 (transmembrane 9 superfamily member 3)
- TSPAN3 (tetraspanin 3)

Set: CPC004 PC3 24H-albendazole-10.0
